Organism: Homo sapiens
Source: BioGRID ORCS
Library: Avana (CRISPRn, knockout, Cas9)
Format: Pool, negative selection
Genes scored: 17670
Analysis: CERES
Hit criterion: Score.2 (FDR) < 0.05
Study: Meyers RM (2017), PMID 29083409

Hits (1922):
PSMB3, SNRPD1, CCT3, RAN, PSMA6, SMU1, SNRNP200, VPS25, KPNB1, EEF2, YRDC, POLR2J, PSMD7, SNRPF, POLR2L, POLR3A, ETF1, PSMA1, PSMD14, SARS1, DTYMK, PSMA3, NARS1, TXNL4A, YARS1,
PHF5A, ANKLE2, EIF2S1, KIF11, PSMA2, PSMB4, POLR2E, CHEK1, DONSON, SF3A1, RRM2, RPL37, NEDD1, CDK1, CDC123, PRPF19, CDC16, WEE1, VCP, LSM2, ALG11, ATP6V1F, RCC1, DBR1, PMPCA,
XAB2, INTS11, RUVBL1, RBM8A, PDRG1, SRSF2, SF3B3, RNGTT, MAK16, COPB1, MED30, FARSB, POLR2I, PRPF38A, RPL23, EIF3A, SF3B4, CDC45, SNRPA1, ARIH1, RFC2, KIF18A, POLR3B, ATP6V0C, BRF2,
CTDP1, SDE2, SFPQ, GINS2, CHMP6, WBP11, PLK1, ESPL1, MTBP, SNRPD2, SNU13, BUD31, SF1, TIMELESS, PMPCB, CDCA8, PFDN2, SBDS, POLR2A, GTF3A, DHDDS, HNRNPK, INTS9, SNRPB, TBC1D3C,
PSMA5, RFC3, DUT, NEDD8, MASTL, ATP6V0B, GSPT1, POLR2B, TARS1, PRPF8, RRM1, WDR12, CLTC, SNRPE, DNAJC17, CDC27, SPC24, POLR3H, RPS20, CCT4, NUDT21, POLR1A, POLE, NUP133, CPSF4,
YJU2, SF3A2, CDC5L, FAU, PAFAH1B1, POLD3, MED8, LTO1, XPO1, PCNA, TUBB, PRELID1, NSF, BUB3, CHAF1B, PRIM1, PUF60, RPL12, RPA1, CDK7, WDR7, DDB1, PRPF31, HAUS1, UBL5,
UTP15, MTREX, SF3B5, RPS13, U2AF1, ZNF830, RPAIN, HSPA9, EIF2B3, ECD, POLR1C, SOD1, DTL, RPS11, CDC7, BUB1B, GINS1, NUP85, SRSF7, RPL4, RPL9, ANAPC4, WDR82, NDC80, ATP2A2,
SBNO1, TRAPPC3, RUVBL2, PSMD3, ANAPC11, POLE2, EFTUD2, NIP7, DDX56, RPL11, LSM8, SNW1, RPL17, ATP6V1A, INTS3, AARS1, DHX37, TBCB, LYRM4, SRBD1, TUBGCP2, ATP6V1B2, UBTF, RPL10A, PSMB6,
RPL19, USP5, LUC7L3, RNPC3, RPLP0, CDC20, RSL24D1, COPB2, DDX23, CIAO3, GPN1, NCAPG, GPN2, MED11, GUK1, RPL27, RPS29, RBM25, DDX49, MAD2L2, COPS6, RACK1, SEC61A1, SUPT6H, SNRNP25,
PSMD6, TRRAP, MYC, SSU72, POLR3K, FBL, EIF4A3, CNOT3, DDX55, SLU7, MCM2, NFS1, MDN1, YKT6, XRCC6, SS18L2, SART3, ATP6V1G1, SRP14, PSMA7, PPWD1, SF3B1, UTP4, MMS22L, WDR43,
MVK, SNAPC5, TCP1, CPSF3, PIK3C3, PRC1, SF3A3, TRAPPC8, CHERP, UBE2M, TTC27, RABGGTB, RPL3, CWC22, SRSF3, RPS6, SSRP1, POLR2D, NACA, BUD23, NUP43, NCBP2, TOP2A, UBR4, PSMD4,
PPP1R10, SF3B2, CDC23, RPL14, CHMP2A, PSMC5, PRPF3, COPS5, RPAP1, DPAGT1, CFAP298, PSMA4, TRNT1, COPS3, COPA, TRMT112, CDK2, SNRPG, GPN3, CENPW, TRAPPC1, PPP2CA, ISCU, USPL1, RABGGTA,
MCM5, EIF3CL, GEMIN5, CFLAR, RPL18A, SNAPC1, EIF3B, IK, NUP205, ZMAT2, LONP1, HAUS5, RPA2, LSM7, PDCD11, SAE1, TRAPPC11, ERH, TUT1, ZNHIT2, PSMC3, SMC3, BANF1, IPO11, UTP20,
PRPF6, CUL1, EIF5, CDT1, KARS1, SEC13, RPS15A, TBC1D3H, MED17, RPS16, RPL18, PSMB5, RACGAP1, PELP1, RPLP2, HSPE1, RPL7A, NOC3L, DHX15, RRP12, DDX54, CRCP, BIRC5, ARL2, RFC5,
DHX8, HNRNPC, EIF2B2, PCBP2, POLR2G, PWP2, TNPO3, CENPK, COPS8, URB1, SNRPC, NVL, SMN2, DBF4, SEM1, IPO13, CCT2, PTPN23, CRNKL1, RPL7, SRSF11, TRAPPC4, SMG1, RAE1, CNIH4,
TICRR, THOC7, POLR3F, TANGO6, SRP54, LETM1, FBXO5, WDHD1, LRR1, CAPZB, CLNS1A, CIAO1, GTF2A2, POLR2K, RPS24, MIS18A, SNF8, CSE1L, SMC2, RBM14, NCBP1, POP5, RBM22, TAF6, SON,
PSMD13, EIF3G, TPR, CHD4, AURKB, RPS19, CENPN, HSPA5, ATR, TOPBP1, USP8, NELFB, CARS1, NAPA, RAD21, RPS9, RBBP6, SAP18, NUS1, CKAP5, RSL1D1, JAZF1, PFDN6, DYNC1I2, NIFK,
EIF3I, PSMB2, KIN, PAXBP1, CHMP5, TSR1, RBM39, KIF23, PSMG4, SNRNP27, TOMM22, PSMC1, GBF1, MCM6, U2AF2, IARS1, PRPF38B, EIF3D, ANAPC2, MARS1, PPP1R8, MCM4, CCNA2, AHCTF1, NRDE2,
COPG1, ORC6, RPS3, MED4, MFAP1, RPL24, SENP6, CPSF2, ZNF207, PSMG3, CLP1, ISY1, ST20-MTHFS, FOXD4, WDR74, SPC25, POLR2C, SAP30BP, EIF4A1, HDAC3, SYMPK, ACTL6A, PCBP1, AIRIM, PSMD1,
SNRNP35, CDK9, SYS1, GTF2E1, CHAF1A, RPL23A, MCM7, RPS17, CACTIN, RANGAP1, PCF11, CTCF, TAF5, NPLOC4, DCTN5, GARS1, HMGCS1, DAD1, DYNLRB1, EXOSC8, RPL32, SRRM1, MED6, ELL, DDX10,
BYSL, H3C15, UBE2N, TSG101, EIF1AD, SMNDC1, VARS1, THOC5, MED9, UPF1, GTF2B, RPL38, H2BC11, RPS3A, DDX47, RPP21, RPS28, VPS4A, ECT2, SACM1L, IMP3, SUPV3L1, RAD51, AQR, NUP107,
PPP1R12A, OSGEP, DYNC1H1, NUTF2, PPP1R7, SPOUT1, USP36, CDC6, RBM19, DDX41, PRMT5, PSMD11, TRIAP1, PPIL4, POLR3E, PREB, RPS8, EXOSC2, EPRS1, CDC42, NAA50, PRPF40A, RBBP8, DCTN6, RMP64,
HNRNPH1, RPA3, TUBGCP5, DNM2, ABCE1, RRN3, GINS4, XRCC5, TINF2, ABCF1, VIRMA, PSMB1, GRPEL1, CDK11A, SLC39A7, RPL5, INTS7, HAUS4, UPF2, FCF1, UQCRH, EIF2B4, TLN1, FEN1, SLC7A6OS,
PAM16, PMF1, ORC1, KRABD5, PRMT1, DDX42, RAD17, RBM17, TBCC, HNRNPU, POLR2F, RPL27A, HEATR1, EBNA1BP2, HARS1, LSM6, QARS1, MAT2A, WDR75, URI1, CDC37, TSPYL5, POLR1B, BRIX1, TOE1,
CPSF1, XRN2, NOP58, SF3B6, RPS18, PAK1IP1, ARCN1, TTI2, NUP160, RPS14, PSMD2, UFD1, RNMT, ANAPC1, IARS2, TXN, PPP2R1A, IMP4, INTS4, CMPK1, PKMYT1, ZNF407, NOL10, ZBTB11, TMED2,
GINS3, XRN1, ACTR2, KANSL3, GGPS1, UBA2, PRELID3B, NUP88, NUF2, SMG5, SUPT16H, MTOR, STX18, RPP30, ARGLU1, POLD1, NOP10, RPS12, TAF1C, COG3, WDR55, MPHOSPH10, PSMC6, RAD51D, POLQ,
BCL2L1, EXOSC6, DARS1, WDR18, THOC1, METTL14, POLR1F, CCNH, HINFP, RPL8, TRAIP, INCENP, CCT6A, TUBGCP4, RPS27A, PPP1R11, FAM25G, PPP4C, TIMM10, RNPS1, TFIP11, TBCD, MED22, DDOST, ROMO1,
NLE1, SNRNP70, VPS13D, PSMC2, CIAPIN1, NFYB, COPS4, CLSPN, POTEG, ELAC2, NAT10, POLR2H, RPP40, NXF1, INTS1, HSPD1, NAE1, AKIRIN2, AURKA, NMD3, KRR1, MCM3AP, PABPN1, NOP14, RPP14,
RPL15, NPAT, WDR77, AFG2B, NUBP1, PES1, GEMIN6, SUGT1, NRF1, GTF2E2, SYF2, SUPT5H, NUDC, PABPC1, SRSF1, MED18, YPEL5, COPZ1, LSM3, NOP2, METTL3, MED26, ZC3H8, INTS5, ESS2,
UBAP1, SART1, PCID2, CSNK2B, MRPS21, PNPT1, ZPR1, PPAN, SCFD1, ZNF236, TUBG1, TRPM7, OIP5, ACTR8, DHX16, U2SURP, CPSF6, HAUS6, SNIP1, RPL35, SNAPC4, SEH1L, SPCS3, PHB2, EP400,
DHX33, ATP6V1E1, PPP1R2, GPS1, FBXW11, FNTB, POLR3C, NCAPD2, SKP2, AFG3L2, RAD9A, LARS1, AHCY, EIF3E, BCLAF1, ATP5F1D, PPP6C, POLD2, RPLP1, ERCC2, TUBGCP3, SRP19, TRAPPC5, CSTF3, NOL9,
RPL31, SRP68, DNM1L, KCMF1, HNRNPM, EFL1, TFRC, SLC39A10, DNAAF10, NAA15, H2BC14, NUP93, SNAPC2, WDR3, EWSR1, EXOSC5, HSPE1-MOB4, NELFA, RBMXL1, GTF3C6, YARS2, POLR1H, RPN1, LSM4, RINT1,
ALDOA, WARS1, TOMM40, NMT1, OR4F4, TTI1, NOP16, ALG14, CHCHD1, PKM, SNUPN, RPL17-C18orf32, ZNF559, EEF2KMT, CENPH, TBCA, SIN3A, ILF2, NOP56, PRPF4, UTP3, HAUS3, HYPK, HIRA, GTF2F2,
STRAP, RBM28, GMPPB, SFSWAP, SMARCB1, AFG2A, RPS15, NDOR1, SRP72, WDR70, CDCA5, EIF4B, ZMAT5, XRCC3, HGS, POLR3D, PTPA, HYOU1, SNAPC3, MCM3, PDCD2, CDC73, RPS25, SEC61G, UBA3,
CEBPZ, UFM1, CEP192, NUBP2, YTHDC1, CMTR1, MFN2, RPAP2, METTL16, RIOK2, RPS2, VRK1, ZBTB17, WTAP, UBC, GTPBP4, NOC4L, BUB1, NUP54, SMC4, DENR, MRPL21, BMS1, HNRNPL, RPL6,
RPL36, LTV1, NFYC, DDX24, DDX18, BORA, CDC40, RBBP5, ANAPC5, NUP153, WNK1, GNL2, NUP98, EIF6, EEF1A1, DMAP1, GTF2H1, GNB1L, TELO2, UROD, RPS23, IFITM3, MNAT1, BANP, ALG2,
PDCD7, GAPDH, FMC1-LUC7L2, NUP214, MAD2L1, SHQ1, PHB1, RTF1, KRI1, XPO5, NUP62, POLA2, STRN, UBE2L3, NSA2, RBM48, H2BC13, HMGCR, SNRPD3, TUBA1C, RPL13, SMG6, NOC2L, CYCS, MYBL2,
DSN1, TTC1, PI4KA, CCT8, PHAX, H2BC4, DCTN2, ADAR, TARDBP, CSTF1, RPAP3, ANKRD20A2P, EIF2B1, IPO7, CCNB1, CWC27, TMED7, CHMP7, MIS18BP1, RRS1, MED28, ADSL, VPS28, WDR5, TAF8,
PIK3R4, RPTOR, STARD7, MRPL43, PPARGC1B, ATP5F1A, PSMD12, MYO1H, CIAO2B, TMED8, TIMM44, EIF4E, GALP, YJU2B, MRPL18, VPS37A, CRKL, OR1J1, GTF2H4, TAF7, BRD4, HECTD1, ELP3, GOSR2, NAA25,
ARMC7, ATRIP, HAUS8, ATP5F1B, ZFC3H1, NBEAL1, CCDC174, MED21, FAM86B1, MYBBP1A, TOP3A, MEPCE, PPA1, PPME1, EIF3M, CTPS1, CYB5R4, TOP1, CHORDC1, DNAJA3, TIPIN, CCT5, GTF3C1, UBE2I, TPX2,
YAE1, SLC25A3, PPIL2, RGPD6, TIPRL, GEMIN4, NCKAP1, EXOSC4, PDCD6, NBAS, PRRC2A, RAC1, PFN1, EPN3, NBPF11, BRF1, DDX59, TMA16, USP37, TUBB8, CTNNBL1, TTK, THOC3, SPDL1, GMNN,
RPL26, GTF3C2, DIS3, CHCHD4, CHTF8, ELP5, RANBP2, GTF2A1, AGAP6, REV3L, TARS2, MARS2, TBL3, RIOK1, CCDC86, DDX20, MRPL57, LINC03124, VPS51, DDX51, UTP18, EIF4G2, MMS19, EIF3F, FAM32A,
ATP5MF, RFT1, RUMY2, AAMP, LCE1C, H2BC6, ATP6V1D, PDAP1, ATP1A1, IPO9, COG2, VMP1, XRCC2, NHP2, SUGP1, ETFB, RBM42, ESF1, AATF, ACTR1A, AARS2, SRRT, UQCRFS1, MRPL4, HSCB,
PGAM1, INTS8, RPS7, CCNK, RRP7A, DR1, UBE2D3, TOMM20, RPS27, RCL1, NUCLEOLIN, SNRNP40, HJURP, CEP131, SGF29, EXOSC3, SGO1, PELO, PSMD8, HMGN2, EXOSC10, CAND1, RPS5, ZNF574, RBX1,
METAP2, TONSL, UBA5, ACO2, GRB2, LCMT1, PLRG1, SASS6, SEC16A, NAA35, RPL34, CENPA, ANAPC15, CNOT9, NOL6, SEPHS2, DPH3, BCAR1, FARSA, PSMB7, MRPL45, RAD51C, POLR1E, MRPL33, COPS2,
TNNT2, GRWD1, PRKRA, SMG7, NOL12, RPE, ELP6, TUBGCP6, NOP9, POT1, MRPL10, COX5A, EIF5B, CNOT2, GGTLC2, BCAS2, PTCD3, PGS1, KCTD10, MRPL32, GJA3, MRPS11, RRP15, EEF1B2, SOD2,
ZNF492, TERF2, UBR5, TFAM, PSTK, TGS1, PGD, VPS18, SEPSECS, NDUFS5, TPP2, MRPL38, WWTR1, BRAT1, CHMP1A, PPP1R15B, H3-3A, SKA3, TMEM258, CNN2, LRPPRC, AK6, KAT8, KLC2, SKIC8,
NOTCH2NLA, NRBP1, WDR26, OSTC, PFDN5, BDP1, EIF5A, NHLRC2, MRPL16, PSMG1, RAB6A, VMA22, NPM1, EXOSC7, NUP155, HOXD13, ANLN, NCAPG2, EEF1G, RBAK-RBAKDN, CTR9, TPT1, NOB1, UAP1, KIF14,
TSEN54, ACTR1B, ATXN7L3, GOLGA6A, FIP1L1, SETD1A, DNAJC13, TPI1, UFL1, SKP1, CENATAC, PNO1, YEATS4, PSMG2, PYM1, FAF2, MRPL53, PPIE, ZFP90, INTS14, GAK, SLC2A1, PSMC4, RSRC2, VPS41,
DDX6, SLC4A7, SPCS2, STX5, FGF10, ATP5ME, ALG1L1P, THAP1, TUBB4B, RPL41, NDUFAB1, RPSA, AQP7, SMARCE1, NUCB1, OTOP1, ZNG1B, RPRD1B, NAA20, RPN2, NOL8, SDHC, PSME1, ELOB, BRCA2,
TAMM41, URB2, CYFIP1, NSL1, GPX4, MRPL27, COX7C, HAMP, STX4, MARCHF5, IYD, ICE2, RPF2, TIMM23, FDXR, RPF1, MTPAP, TICAM2, NOL11, INTS2, AGAP5, VMA12, SDC1, IFT70A, TADA2B,
PC, SDAD1, CHMP3, ACTR10, CRIPTO, SDHAF2, KANSL2, RARS1, ST20, MCMBP, FAM133B, MED20, LRRC37A3, CMIP, TEX10, C19orf25, FXN, RNF20, HLA-C, MRPL46, RHOQ, ALYREF, SLC9B1, ZNF33B, MRPL44,
EARS2, PSD4, DHPS, RPL36AL, OR1D2, BTF3L4, RBBP4, DDX21, YY1, EXOC5, NOL7, USP39, PWP1, GMPS, EIF3H, SPRTN, COASY, ORC5, RNF5, RNF4, ILF3, NSMCE3, POP1, ARFRP1, CENPC,
PDCD6IP, DICER1, LSG1, CDIPT, EMC7, OR7A17, ISCA2, NCAPH, ELP1, CXXC1, EXOSC9, ZNG1C, COX15, DHX9, DDX27, ATP6V1C1, DLG1, AP2S1, ATP5F1C, ATP6V1H, NBPF3, PAF1, MRPL34, RTF2, WAC,
SLC7A8, RTCB, PNISR, HUS1, CBX1, WSCD2, MRPL49, CNOT1, CTU2, MRPL39, SRSF6, RFC4, TAF1B, TIMM13, MZT1, PLK4, EIF2B5, MRPL12, TP53RK, THG1L, TAF2, ATF4, NCAPH2, FOXM1, POU5F1B,
ECT2L, CAP1, MRPS35, KANSL1, INO80, MRPS23, MRPS14, PPHLN1, WDR46, CUL3, ASB4, CRLS1, GLE1, OLFML3, DHFR, MRPS12, DPY19L2, ARRB1, NCAPD3, VPS36, TBP, TAF10, C3orf38, INS, PFDN1,
MRPS6, TAF12, FRG2, GPHRA, PNN, SRFBP1, GET3, DNAJC9, UTP23, MTERF4, TRPV3, KLHL11, EXOSC1, CCAR1, MRGBP, SERBP1, RAD52, USP7, PPY, MRPL9, TAF1D, LSM5, SCAP, UBA52, ZNF317,
TGFB1I1, LSP1, IFITM2, NUDT4, GFER, OR1E2, RPL37A, GNPNAT1, EIF3L, ARPC4, DCTN1, OR8D1, CHGA, MRPS7, UMPS, ZNG1E, DDX19B, VEZT, NUP58, ALG1, GNL3, DDX11, POLRMT, SYT1, MRPL14,
MRPL2, RPL7L1, NELFE, MRPS5, UQCRQ, CENPT, PSMD9, GTF2F1, UTP25, SARNP, CIT, CSNK1A1, OR7A10, WDR25, ATP5F1E, DCTN3, KRT18, EEFSEC, OR5K2, CCNC, OR11H1, MED7, OR4F21, CHMP4B, ZC3H18,
KTI12, PDE4DIP, CENPS, OR2M3, PITRM1, MRTO4, PRORP, RNF14, SAP130, KNL1, ERVW-1, RCC1L, NOS1AP, MRPL35, SRP9, SNAP23, ZC3H13, ARHGEF7, TEAD3, DSCR4, FIS1, EAF1, PRPF18, PLEKHG3, PXN,
NKAPD1, VPS72, NOP53, NAA30, MRPS9, COQ4, FTSJ3, CEP43, EMC3, NPHS1, ZNF254, TMED10, INTS13, DEK, MOG, HARS2, SMUG1, SDHD, EXOC4, C19orf53, NOM1, MRPL19, ANAPC10, H3C13, SLC39A5,
WDR1, MYADM, ELP2, DHX29, GTF2H2C, TMEM127, WBP1L, C1QTNF4, HMGB1, H2AC8, TTC4, ARID3A, TUBA1A, TFB2M, RRP1, PTK2, ATP10B, ZNHIT6, 729574, ZFP69B, ELOA3BP, KIF20A, UQCRC2, TOR2A, C1QBP,
GSDMA, MRPL15, PCNX3, LIN9, GTF3C5, COA7, INO80B, ZSCAN20, TUBA3D, CCDC59, ANKRD11, LIMS1, BOP1, RB1CC1, DIMT1, OR6F1, MKNK1, ACTR6, ZCCHC9, MRPL41, C9orf78, H2AC20, ARPC3, BTBD9, MAEA,
PLA2G10, RMI1, TEAD4, YBX1, OR7D4, ITGB7, ICE1, LURAP1L, CINP, TSFM, KRTAP5-7, GTF2H3, DCAF6, OR4C6, NASP, SPATA31A6, ERCC3, GCN1, ATP5PB, COG1, BIRC6, MRPS22, FKBP3, GSTT2B, SSBP3,
SMC5, TRA2B, FDX2, SUMO2, RABIF, DDX5, PRP4K, CEP68, H2BC3, SSB, MRPS27, HSF1, SURF6, ENO1, PYROXD1, POGZ, ZNF273, BET1, EFR3A, VARS2, MAU2, SRPRB, CPNE7, CENPE, NDUFAF3,
ZNF442, SFR1, C8orf33, ATP5PO, H2BC15, URM1, CD2BP2, BUD13, HSD17B12, ZNF692, MOCS3, EDAR, PPRC1, NPEPPS, CKS1B, RPS19BP1, SRSF10, VDAC1, CFL1, ACIN1, SNRPA, MRPS10, CSDE1, RAB10, NDUFS1,
TIMM9, MIS12, STIL, RAB18, UXS1, TEN1, TIMCC, DOHH, HK2, MED31, MRPL50, MRPL13, KAT5, UTP11, NPB, KIF2C, FCGR1BP, ZNF382, COX11, TOMM70, EXOC3, GTF3C3, SETD2, CXCL14, DAP3,
ZNF676, ZNF24, ZDHHC17, PPP1CB, PALB2, DHX36, MIPEP, COX5B, MRPL55, LINC02875, CYC1, LINC03040, PYURF, MINDY2, JUNB, METTL17, CFD, MRPL3, DDX52, HMGA1, DDX39A, TAF6L, MRPL37, TERF1, EIF2S2,
GRSF1, PEX6, WDR83, TNNT1, UBE2H, RTRAF, POLG2, PABPN1L, ATIC, RCOR1, LIG3, OR2T3, KCNC3, PSTPIP1, CWF19L2, RREB1, CDK12, WDR48, UBXN4, TRMT5, KDM2A, UNC50, STON1-GTF2A1L, ZCRB1, MT2A,
EXOC1, DSCC1, RTTN, UTP6, PCYT1A, PPIL1, NELFCD, MRPS16, ATG101, COG7, USP19, YEATS2, VPS33A, CCND1, SMAGP, RFFL, CDRT15P3, MRPL20, NDUFB7, GOLGA6L10, HCRTR1, GGNBP2, GPR17, BRK1, AURKAIP1,
CHTOP, DNMT1, STN1, RARS2, MED19, TIMM22, CEP85, ATP5MC1, OR1J4, H2AC12, PPAT, PALM2AKAP2, DCLRE1B, TBCE, IDH3A, PPM1E, DDX19A, UBIAD1, TSEN2, MRPS18B, ZNF638, CFAP20, SETDB1, OR4S1, H2BC10,
PCDH1, CACNB3, MRPS2, AKR7A3, PPP4R2, ST7L, NSMCE2, GFPT1, PPIAL4D, RAB7A, LARP1, SLC35G6, RIC1, ARGFX, TUSC3, OR10Z1, PTPMT1, NDUFB4, ASF1B, ACTB, WDR24, NDUFAF8, TRIP12, FNBP4, PHC1,
H2AC4, ARID2, BCCIP, SUDS3, DIPK1A, ISG20L2, SCD, KRTAP4-2, OR4N2, FBXO28, PISD, ZNF506, ZBTB39, FBLIM1, PPP2R3C, TM7SF2, RAD54L, ZNF468, ABCB10, PEX11B, TUBA1B, INTS10, SARS2, KRT2, ABCG1,
TIPARP, MYH9, CDC25B, KRT10, BCS1L, H2AX, TADA3, LRRC37B, SLC3A2, NDUFB6, GTF3C4, SRPRA, NUDCD3, POTEI, BHMT2, BAK1, MRPS18A, MRPL54, SLC4A5, LMAN2, SLBP, FETUB, CAMLG, RNF8, PEX1,
RPL13A, EXOC7, MRPL23, RRP9, NUP35, EEF1E1, RBFA, BRIP1, NSD1, FUBP1, TIGD1, UBQLN4, NDUFB3, TACC3, NDUFB8, SH3RF2, VHL, NPM3, ORC4, ZNF169, EIF3J, ZWINT, CMPK2, SNRPB2, PPP6R3,
PPAN-P2RY11, PTAR1, OR51E1, KIFC2, GOLGA8N, MKRN1, ZFTRAF1, QRSL1, IMPDH2, RPL10L, TIMM17A, LAMTOR4, OR2A1, MRPL40, MRPS34, MRM2, TMCO6, LENG8, KBTBD4, PEBP1, FDPS, KATNB1, GABPB1, GARIN5A, HOXB13,
INTS15, ERICH6B, RNF40, OR2T5, CD164, TMSB10, GOLGA8K, ZZZ3, SGPP1, SKA1, MVD, BBLN, COQ7, BNIP1, REV1, OR2T4, TADA2A, ZNF383, KMT5A, LSM10, CHLSN, MRPL28

Screen: Cell-essential genes in HCC1937
To identify gene hits at an FDR < 0.05, ORCS estimated FDRs for the CERES Avana dataset using customized gold-standard positive and negative sets of genes. The custom positive set included genes essential in at least 90% of cell lines in both the CERES Avana dataset (PMID:29083409) and the 10 lines included in Bertomeu et al. (PMID:29038160). The custom negative set included genes essential in zero cell lines from one of the two datasets and in <=10% of the other dataset.
Cells: HCC1937 (Mammary Gland Tumor Cell Line)
Setup: Timecourse, 21 Days
Phenotype: cell proliferation
